Organism: Homo sapiens
Source: CM4AI KOLF21J CRISPRi Gene Perturbation Atlas, Harmonizome

Up-regulated genes (479):
SMOX TSGA13 SHOC1 SYNJ1 WDR83 CPT1B ZBTB47 ITCH C1QTNF6 IQCJ ITGAD CDH9 LPAR6 CTNS ST14 ANKRD53 ATF5 ATG13 C2orf15 HBEGF SLC22A3 HDAC6 CCR8 LRCH4 GYPB
ATG4C BCAT1 THAP10 VPS37D MDH1B ARHGEF35 ERMAP TMED6 TCEAL3 NFKBIE OGFOD2 GALP SEMA4A ZNF723 SEMA4F TRPM6 BTBD6 RNF207 CLDN18 TCTN1 GCNT1 TFAP2E KDM4B PANX2 UTP20
TMEM129 FXYD3 SOX30 PLAC1 PCDHB13 TRMO FLI1 ELMOD1 TNS2 PROK2 RRAGC SMIM18 DBH TANK C10orf95 DGAT2L6 ASPHD2 SETDB1 HINT3 DPYS IL32 ACTG1 CATSPER4 WASHC1 PAQR8
MYL7 ETNPPL GAGE10 PODXL SLC8A3 ZNF207 RECK ALX4 ZNF385C SMPD1 UBE2B NAV1 NHSL2 SPMIP8 CDC42EP5 GABBR2 SLC5A5 CSRP1 TMCC2 TMEM106A MAGOH SPACA6 CCDC194 OAF MASP2
ZMAT1 CFHR3 PAMR1 AQP3 FGD1 CHD1L PRSS27 GPANK1 LAT DNAJB6 OLFM1 B3GALT9 AKT2 KLHL26 RARRES1 GLRB SPRYD3 STK17B NBPF19 PI15 SALL4 DNMT1 NPIPA9 BRINP3 KIAA1614
FAM171A2 HFE DNAI3 CCT6B AP4E1 IBA57 OLIG1 SPIN2B HOGA1 GPATCH3 AKAP5 ATG9B SLC16A14 CDCP2 C16orf46 UNC93B1 JUNB OMD MUC1 PLEKHF1 MED18 LDB3 ATF3 RMC1 C4orf36
LCA5 GPR107 ADAM12 ZNF214 SPNS1 DLC1 SEC14L6 ECE1 GMPPA CA7 SRD5A1 TM9SF4 TM6SF1 ALS2CL SCN7A HS1BP3 CNTNAP3B TBX22 ZDHHC1 OLFML2A DOC2B TRHDE ASPH MOK JAG2
LRBA IL17RE ZNF524 CLDN23 ASB13 CCDC157 RAB33A SLC16A8 AKAP6 TPK1 DOCK10 SDSL RAB27A MAP3K7CL XAB2 GRAP LYG1 TNS1 KYAT1 CD200R1 MRLN FRMPD4 DPPA5 CNPPD1 SULT1C4
ITPRID2 CSTF2T LBP REPS2 SLC36A2 TAS2R46 NBPF20 CAT RIPK4 TMEM278 BMP2 UQCRHL CELA1 ATP4A CMPK1 NR1I3 CLEC4A SLC17A3 NEURL1 STARD10 ZNF668 STXBP2 RAD51B ILDR1 HAGH
EBLN1 TTLL10 CDH12 ZNF263 CA12 PRR5L DPPA4 IL10RA PPFIA2 ENPP3 MYCBPAP CCDC163 RAB40B NEDD1 MBIP TRIM35 TFAP4 TCF3 PRKG2 SLC25A48 RAB7B SERP2 ST8SIA3 SNX22 SLC13A3
RUBCNL SLC47A1 EMX1 KLHL32 TPH2 PRDM11 KCNJ3 MUC5B MFSD2A NRIP3 MCF2L2 ACTG2 ZBTB9 SLC22A31 NLRP2 SPATA17 OR2A5 ACOX1 FBXO44 ABCF3 STMND1 ZBTB32 SBSPON PIK3R5 TPPP3
UCK2 EIF4ENIF1 ZNF319 YTHDF1 KLK14 N4BP1 OSCP1 CATSPERT ADRA2C PVALB GPR143 SMAD9 G6PD MLXIP BEND6 ENG SKIDA1 ZNF114 PKN1 RNF38 CTBS TSPAN8 PHF21A SLC67A1 LRRC7
VPS37C TBC1D10C PHYHIP C11orf98 RIPOR3 CDH1 F10 ZNF223 PRELP RASSF9 ANXA9 LRRC19 PPIP5K1 CES2 HEG1 AQP11 RBKS ENPEP TOMM34 SLC25A25 DLG5 ZNF30 PEX11B ZC3H12B TSSK6
EFCC1 PLD1 C6orf62 AADACL3 B3GNT3 STRA6 PRH2 LYRM9 DHRSX ZFP91 SLC30A3 LRRC4B FAM133B ZNF764 JAM2 NUTM1 H2BC10 ZNF324B ZNF583 HPCAL4 COL10A1 SUMF1 TSC22D4 ANGPTL1 HERC3
MAL2 ANKRD62 BIVM SHROOM1 EDA RAB26 NTN4 TMEM265 TTC16 CCNI ADAM33 COPB1 DAPK3 ZMAT2 OTUB2 FOXI3 DNAAF3 ATP6V1C2 BBOX1 CRTC2 KBTBD4 RFESD TYMP DGKG ENTPD2
B4GALT7 SYT12 PRTN3 TIPARP SLC8B1 ZNF343 TP73 GPR3 SCIMP ZNF23 DPYSL4 CYP7B1 PXDC1 KLK1 PACSIN1 KBTBD12 NGB ATG4D SLC35F6 TMED4 DBP EOLA2 NIPA1 NCAPD3 SVOPL
GJB7 NR1D1 DDHD2 TTLL6 DSP TULP2 OLIG2 TRIM21 FGFR1 ARHGAP45 PPP2R5C ART4 MAP6 AVPR1B ZW10 CATSPERD ABTB2 PPP1R36 ARHGAP27 BUD13 KLHDC9 BMX UNC5CL OGDH ZNF454
CIMAP1B ZNF839 APOBEC3G PRH1-TAS2R14 CHPF2 MARCHF10 SLC39A13 TRIM38 NFATC1 MEIOC H2BC11 MCC ADK LRRC8A AMIGO1 FBXL16 C3orf70 ZNF20 IL6R APLN USP21 DHX40 SLC52A1 CTSO FKBP9
TRMT11 ABI3BP MMP3 IFT140 AKAP14 DNAH2 TANC1 HES3 SUPT7L NOLC1 NEXMIF SYBU BTBD19 MPI MAGEE1 GPATCH1 UBA2 DAB2 MBOAT7 OOEP TOP3B PDZD7 ACOT2 BEGAIN EFEMP1
CRYZL2P-SEC16B TMSB15B FOXM1 TMEM187

Silenced gene: RPS4X
